suloctidil-2651
Homo sapiens, Harmonizome dataset CMAP Signatures of Differentially Expressed Genes for Small Molecules

Set type: small molecule perturbation
Association: gene-small molecule associations by differential expression of gene following small molecule perturbation
Measurement: gene expression by microarray

Increased expression (99):
- ANXA1 (annexin A1)
- AREG (amphiregulin)
- ARID3B (AT-rich interaction domain 3B)
- ATF3 (activating transcription factor 3)
- BCL2L10 (BCL2 like 10)
- BHLHE40 (basic helix-loop-helix family member e40)
- BIRC3 (baculoviral IAP repeat containing 3)
- CGA (glycoprotein hormones, alpha polypeptide)
- CHAC1 (ChaC glutathione specific gamma-glutamylcyclotransferase 1)
- CTRL (chymotrypsin like)
- DDIT3 (DNA damage inducible transcript 3)
- DDIT4 (DNA damage inducible transcript 4)
- DLX2 (distal-less homeobox 2)
- DNAJB9 (DnaJ heat shock protein family (Hsp40) member B9)
- DUSP1 (dual specificity phosphatase 1)
- DUSP10 (dual specificity phosphatase 10)
- DUSP4 (dual specificity phosphatase 4)
- DUSP5 (dual specificity phosphatase 5)
- DUSP6 (dual specificity phosphatase 6)
- EFNA1 (ephrin A1)
- EGR1 (early growth response 1)
- EGR3 (early growth response 3)
- EGR4 (early growth response 4)
- ETS2 (ETS proto-oncogene 2, transcription factor)
- FOS (Fos proto-oncogene, AP-1 transcription factor subunit)
- FOSB (FosB proto-oncogene, AP-1 transcription factor subunit)
- FOSL1 (FOS like 1, AP-1 transcription factor subunit)
- GADD45A (growth arrest and DNA damage inducible alpha)
- GADD45B (growth arrest and DNA damage inducible beta)
- GEM (GTP binding protein overexpressed in skeletal muscle)
- H2BC11 (H2B clustered histone 11)
- H2BC4 (H2B clustered histone 4)
- H4C8 (H4 clustered histone 8)
- HBEGF (heparin binding EGF like growth factor)
- HERPUD1 (homocysteine inducible ER protein with ubiquitin like domain 1)
- HMOX1 (heme oxygenase 1)
- ICAM1 (intercellular adhesion molecule 1)
- IER2 (immediate early response 2)
- IFIT1 (interferon induced protein with tetratricopeptide repeats 1)
- INHBE (inhibin subunit beta E)
- INSIG1 (insulin induced gene 1)
- IRF1 (interferon regulatory factor 1)
- IRF8 (interferon regulatory factor 8)
- IRS2 (insulin receptor substrate 2)
- ISG20 (interferon stimulated exonuclease gene 20)
- ITCH (itchy E3 ubiquitin protein ligase)
- JUN (Jun proto-oncogene, AP-1 transcription factor subunit)
- JUNB (JunB proto-oncogene, AP-1 transcription factor subunit)
- KLF10 (KLF transcription factor 10)
- KLF2 (KLF transcription factor 2)
- KLF6 (KLF transcription factor 6)
- KLHL24 (kelch like family member 24)
- LIF (LIF interleukin 6 family cytokine)
- LPIN1 (lipin 1)
- LTB (lymphotoxin beta)
- MAFF (MAF bZIP transcription factor F)
- MBNL2 (muscleblind like splicing regulator 2)
- MIR22HG (MIR22 host gene)
- MT1E (metallothionein 1E)
- MT1F (metallothionein 1F)
- MT1G (metallothionein 1G)
- MT1H (metallothionein 1H)
- MT1HL1 (metallothionein 1H like 1)
- MT1X (metallothionein 1X)
- MT2A (metallothionein 2A)
- NAB1 (NGFI-A binding protein 1)
- NFIL3 (nuclear factor, interleukin 3 regulated)
- NR4A1 (nuclear receptor subfamily 4 group A member 1)
- NR4A2 (nuclear receptor subfamily 4 group A member 2)
- NR4A3 (nuclear receptor subfamily 4 group A member 3)
- PDE4DIP (phosphodiesterase 4D interacting protein)
- PER1 (period circadian regulator 1)
- PHLDA1 (pleckstrin homology like domain family A member 1)
- PMAIP1 (phorbol-12-myristate-13-acetate-induced protein 1)
- PPP1R15A (protein phosphatase 1 regulatory subunit 15A)
- RCAN1 (regulator of calcineurin 1)
- RELB (RELB proto-oncogene, NF-kB subunit)
- RND1 (Rho family GTPase 1)
- RSL1D1 (ribosomal L1 domain containing 1)
- SAMD9 (sterile alpha motif domain containing 9)
- SAT1 (spermidine/spermine N1-acetyltransferase 1)
- SLC30A1 (solute carrier family 30 member 1)
- SLC7A11 (solute carrier family 7 member 11)
- SLCO4C1 (solute carrier organic anion transporter family member 4C1)
- SNW1 (SNW domain containing 1)
- SOX9 (SRY-box transcription factor 9)
- TFAP4 (transcription factor AP-4)
- TFPI2 (tissue factor pathway inhibitor 2)
- TLR2 (toll like receptor 2)
- TMEM53 (transmembrane protein 53)
- TNFAIP3 (TNF alpha induced protein 3)
- TRIB1 (tribbles pseudokinase 1)
- TRIB3 (tribbles pseudokinase 3)
- TRIM2 (tripartite motif containing 2)
- VEGFA (vascular endothelial growth factor A)
- WDR59 (WD repeat domain 59)
- ZFP36 (ZFP36 zinc finger CCCH-type)
- ZNF165 (zinc finger protein 165)
- ZNF79 (zinc finger protein 79)

Decreased expression (97):
- ACTR8 (actin related protein 8)
- ADGRA3 (adhesion G protein-coupled receptor A3)
- ARL15 (ARF like GTPase 15)
- ASB9 (ankyrin repeat and SOCS box containing 9)
- ASH1L (ASH1 like histone lysine methyltransferase)
- ATP13A2 (ATPase cation transporting 13A2)
- BCORL1 (BCL6 corepressor like 1)
- BIRC7 (baculoviral IAP repeat containing 7)
- BMP4 (bone morphogenetic protein 4)
- C22orf46P (chromosome 22 open reading frame 46, pseudogene)
- C5AR2 (complement C5a receptor 2)
- C9orf40 (chromosome 9 open reading frame 40)
- CABYR (calcium binding tyrosine phosphorylation regulated)
- CCDC15 (coiled-coil domain containing 15)
- CDK20 (cyclin dependent kinase 20)
- CEBPA (CCAAT enhancer binding protein alpha)
- CHKB (choline kinase beta)
- CNNM1 (cyclin and CBS domain divalent metal cation transport mediator 1)
- COX6A2 (cytochrome c oxidase subunit 6A2)
- CRYBG3 (crystallin beta-gamma domain containing 3)
- EEF2KMT (eukaryotic elongation factor 2 lysine methyltransferase)
- EGFL7 (EGF like domain multiple 7)
- EGLN3 (egl-9 family hypoxia inducible factor 3)
- ERCC4 (ERCC excision repair 4, endonuclease catalytic subunit)
- ERCC5 (ERCC excision repair 5, endonuclease)
- ERN2 (endoplasmic reticulum to nucleus signaling 2)
- EXO5 (exonuclease 5)
- FAAP100 (FA core complex associated protein 100)
- FAM86C1P (family with sequence similarity 86 member C1, pseudogene)
- FMOD (fibromodulin)
- FPGT (fucose-1-phosphate guanylyltransferase)
- FUZ (fuzzy planar cell polarity protein)
- GABRB2 (gamma-aminobutyric acid type A receptor subunit beta2)
- GHR (growth hormone receptor)
- GIT1 (GIT ArfGAP 1)
- GPR19 (G protein-coupled receptor 19)
- HERC6 (HECT and RLD domain containing E3 ubiquitin protein ligase family member 6)
- HOXC13 (homeobox C13)
- IFI35 (interferon induced protein 35)
- IGFLR1 (IGF like family receptor 1)
- IGSF3 (immunoglobulin superfamily member 3)
- IMPACT (impact RWD domain protein)
- IPO8 (importin 8)
- JMJD4 (jumonji domain containing 4)
- KCTD15 (potassium channel tetramerization domain containing 15)
- KIF13B (kinesin family member 13B)
- KYAT1 (kynurenine aminotransferase 1)
- LAMB3 (laminin subunit beta 3)
- LGR4 (leucine rich repeat containing G protein-coupled receptor 4)
- LYRM9 (LYR motif containing 9)
- MAST3 (microtubule associated serine/threonine kinase 3)
- MCM9 (minichromosome maintenance 9 homologous recombination repair factor)
- MSMB (microseminoprotein beta)
- NAGPA (N-acetylglucosamine-1-phosphodiester alpha-N-acetylglucosaminidase)
- NBEAL2 (neurobeachin like 2)
- NDST2 (N-deacetylase and N-sulfotransferase 2)
- NEK11 (NIMA related kinase 11)
- NIPAL2 (NIPA like domain containing 2)
- NKX3-2 (NK3 homeobox 2)
- NRSN2 (neurensin 2)
- NUDT18 (nudix hydrolase 18)
- OLFML2A (olfactomedin like 2A)
- OSGEP (O-sialoglycoprotein endopeptidase)
- PARD6A (par-6 family cell polarity regulator alpha)
- PCOLCE2 (procollagen C-endopeptidase enhancer 2)
- PEX26 (peroxisomal biogenesis factor 26)
- PFAS (phosphoribosylformylglycinamidine synthase)
- PHEX (phosphate regulating endopeptidase X-linked)
- PLCB3 (phospholipase C beta 3)
- PLEKHB1 (pleckstrin homology domain containing B1)
- PMCH (pro-melanin concentrating hormone)
- PPIP5K1 (diphosphoinositol pentakisphosphate kinase 1)
- PPP1R3C (protein phosphatase 1 regulatory subunit 3C)
- PPT2 (palmitoyl-protein thioesterase 2)
- PROCR (protein C receptor)
- PRR15L (proline rich 15 like)
- RBL1 (RB transcriptional corepressor like 1)
- RCN1 (reticulocalbin 1)
- RPL13P5 (ribosomal protein L13 pseudogene 5)
- SCN1B (sodium voltage-gated channel beta subunit 1)
- SFT2D2 (SFT2 domain containing 2)
- SLC16A6 (solute carrier family 16 member 6)
- SLC26A2 (solute carrier family 26 member 2)
- SLC2A8 (solute carrier family 2 member 8)
- SLC46A3 (solute carrier family 46 member 3)
- SLC4A8 (solute carrier family 4 member 8)
- SOX3 (SRY-box transcription factor 3)
- SPINK5 (serine peptidase inhibitor Kazal type 5)
- TCHH (trichohyalin)
- THNSL1 (threonine synthase like 1)
- TRAF5 (TNF receptor associated factor 5)
- TRIM25 (tripartite motif containing 25)
- TTLL1 (TTL family tubulin polyglutamylase complex subunit L1)
- USB1 (U6 snRNA biogenesis phosphodiesterase 1)
- WLS (Wnt ligand secretion mediator)
- ZDHHC18 (zDHHC palmitoyltransferase 18)
- ZNF573 (zinc finger protein 573)
